# GSE157233_5_v_4_a1cf_mouse

Organism: Mus musculus (genes given as human orthologs)
Source: Harmonizome dataset RummaGEO Gene Perturbation Signatures
Set type: gene perturbation
Association: gene-gene perturbation associations by differential expression of genes across RNA-seq samples from NCBI GEO
Measurement: gene expression by RNA-seq

liver 12mo wt nj strain c57bl/6nj age 12 months vs liver 12mo acf ko strain a1cf / age 12 months (RummaGEO, )

Increased expression (26):
- ADGRG2 (adhesion G protein-coupled receptor G2)
- ADGRV1 (adhesion G protein-coupled receptor V1)
- ALKAL2 (ALK and LTK ligand 2)
- APOC2 (apolipoprotein C2)
- ARHGAP10 (Rho GTPase activating protein 10)
- COL4A2 (collagen type IV alpha 2 chain)
- DGKA (diacylglycerol kinase alpha)
- ELAPOR1 (endosome-lysosome associated apoptosis and autophagy regulator 1)
- FGF1 (fibroblast growth factor 1)
- GALNT15 (polypeptide N-acetylgalactosaminyltransferase 15)
- HADHA (hydroxyacyl-CoA dehydrogenase trifunctional multienzyme complex subunit alpha)
- IFI27L2 (interferon alpha inducible protein 27 like 2)
- LAMB1 (laminin subunit beta 1)
- LNX2 (ligand of numb-protein X 2)
- MGLL (monoglyceride lipase)
- NIPSNAP2 (nipsnap homolog 2)
- OPLAH (5-oxoprolinase, ATP-hydrolysing)
- PCP4L1 (Purkinje cell protein 4 like 1)
- PDE1A (phosphodiesterase 1A)
- POU6F1 (POU class 6 homeobox 1)
- PRDM16 (PR/SET domain 16)
- PRRX1 (paired related homeobox 1)
- RARRES1 (retinoic acid receptor responder 1)
- SLC27A1 (solute carrier family 27 member 1)
- ST3GAL6 (ST3 beta-galactoside alpha-2,3-sialyltransferase 6)
- ZNF217 (zinc finger protein 217)

Decreased expression (45):
IMPA1, TTPA, FNDC4, KIAA1549, GC, RDH11, ABCB11, RIDA, GNAI3, ATP6V0A1, PCLO, ISCA2, TGDS, CYP51A1, EIF2D, SVIP, CTH, IL12B, CFI, MOSPD2, HMGCS1, GRAMD1C, METTL9, NHSL3, MRPL23,
DR1, PRLR, PEX5, DPY19L3, SLC25A15, ZWINT, LECT2, HMGCL, PCBD1, CDH18, A1CF, SLC35F5, CAPN10, CAMK1D, HSD17B7, FARP2, SLC35D1, TINAGL1, ADK, PSMA4

Study: GSE157233
Link: https://rummageo.com/term-search?q=GSE157233
